# Bexarotene_A-172

Organism: Homo sapiens
Source: Harmonizome dataset Tahoe Therapeutics Tahoe 100M Perturbation Atlas
Set type: drug perturbation
Association: gene-drug perturbation associations by differential expression of gene following drug perturbation
Measurement: gene expression by RNA-seq

Bexarotene perturbation in A-172 cell line (Tahoe Therapeutics)

Increased expression (100):
- ABCA1 (ATP binding cassette subfamily A member 1)
- AKAP12 (A-kinase anchoring protein 12)
- KCNMA1 (potassium calcium-activated channel subfamily M alpha 1)
- DLG1 (discs large MAGUK scaffold protein 1)
- SPARC (secreted protein acidic and cysteine rich)
- IGFBP3 (insulin like growth factor binding protein 3)
- TRIO (trio Rho guanine nucleotide exchange factor)
- FLNB (filamin B)
- SCD (stearoyl-CoA desaturase)
- ADAMTS6 (ADAM metallopeptidase with thrombospondin type 1 motif 6)
- SLC39A11 (solute carrier family 39 member 11)
- NAV2 (neuron navigator 2)
- ZEB1 (zinc finger E-box binding homeobox 1)
- SERPINE1 (serpin family E member 1)
- PBX3 (PBX homeobox 3)
- LOXL2 (lysyl oxidase like 2)
- CDH13 (cadherin 13)
- PLAT (plasminogen activator, tissue type)
- EGFR (epidermal growth factor receptor)
- SEPTIN9 (septin 9)
- FNIP1 (folliculin interacting protein 1)
- ZFP36L1 (ZFP36 like 1 zinc finger CCCH-type)
- MBNL2 (muscleblind like splicing regulator 2)
- GBE1 (1,4-alpha-glucan branching enzyme 1)
- GOLGA4 (golgin A4)
- HDAC9 (histone deacetylase 9)
- SPTBN1 (spectrin beta, non-erythrocytic 1)
- OPTN (optineurin)
- HSP90AB1 (heat shock protein 90 alpha family class B member 1)
- PODXL (podocalyxin like)
- PRKAG2 (protein kinase AMP-activated non-catalytic subunit gamma 2)
- ELL2 (elongation factor for RNA polymerase II 2)
- MYADM (myeloid associated differentiation marker)
- CD109 (CD109 molecule)
- ANKIB1 (ankyrin repeat and IBR domain containing 1)
- MSI2 (musashi RNA binding protein 2)
- IGFN1 (immunoglobulin like and fibronectin type III domain containing 1)
- MACF1 (microtubule actin crosslinking factor 1)
- MSN (moesin)
- P4HA1 (prolyl 4-hydroxylase subunit alpha 1)
- FNDC3B (fibronectin type III domain containing 3B)
- HELZ (helicase with zinc finger)
- ABI3BP (ABI family member 3 binding protein)
- HIVEP2 (HIVEP zinc finger 2)
- APBB2 (amyloid beta precursor protein binding family B member 2)
- AKT3 (AKT serine/threonine kinase 3)
- DSPP (dentin sialophosphoprotein)
- SPIRE1 (spire type actin nucleation factor 1)
- AFF3 (ALF transcription elongation factor 3)
- TFPI (tissue factor pathway inhibitor)
- PLOD2 (procollagen-lysine,2-oxoglutarate 5-dioxygenase 2)
- ESYT2 (extended synaptotagmin 2)
- FAM107B (family with sequence similarity 107 member B)
- CANX (calnexin)
- MYOF (myoferlin)
- KLF7 (KLF transcription factor 7)
- VEGFA (vascular endothelial growth factor A)
- SLC5A3 (solute carrier family 5 member 3)
- UBA6 (ubiquitin like modifier activating enzyme 6)
- DST (dystonin)
- ANO6 (anoctamin 6)
- ETS1 (ETS proto-oncogene 1, transcription factor)
- SOX9 (SRY-box transcription factor 9)
- SEMA5A (semaphorin 5A)
- DCAF6 (DDB1 and CUL4 associated factor 6)
- MYH9 (myosin heavy chain 9)
- BACE2 (beta-secretase 2)
- TPM3 (tropomyosin 3)
- SBF2 (SET binding factor 2)
- ZMIZ1 (zinc finger MIZ-type containing 1)
- ANXA1 (annexin A1)
- BHLHE40 (basic helix-loop-helix family member e40)
- EFNA5 (ephrin A5)
- P4HB (prolyl 4-hydroxylase subunit beta)
- RND3 (Rho family GTPase 3)
- LRRFIP1 (LRR binding FLII interacting protein 1)
- SETD5 (SET domain containing 5)
- FN1 (fibronectin 1)
- IGF2BP3 (insulin like growth factor 2 mRNA binding protein 3)
- AFDN (afadin, adherens junction formation factor)
- SP3 (Sp3 transcription factor)
- RASA2 (RAS p21 protein activator 2)
- SUCO (SUN domain containing ossification factor)
- COPA (coat protein complex I subunit alpha)
- ASAP1 (ArfGAP with SH3 domain, ankyrin repeat and PH domain 1)
- CENPF (centromere protein F)
- GPRC5A (G protein-coupled receptor class C group 5 member A)
- MTR (5-methyltetrahydrofolate-homocysteine methyltransferase)
- CDC42BPA (CDC42 binding protein kinase alpha)
- MMP12 (matrix metallopeptidase 12)
- TSC22D2 (TSC22 domain family member 2)
- UACA (uveal autoantigen with coiled-coil domains and ankyrin repeats)
- RPS6KA2 (ribosomal protein S6 kinase A2)
- GULP1 (GULP PTB domain containing engulfment adaptor 1)
- TIMP2 (TIMP metallopeptidase inhibitor 2)
- CALR (calreticulin)
- FAM219A (family with sequence similarity 219 member A)
- RABGEF1 (RAB guanine nucleotide exchange factor 1)
- C1orf21 (chromosome 1 open reading frame 21)
- FRMD5 (FERM domain containing 5)

Decreased expression (100):
- DCBLD2 (discoidin, CUB and LCCL domain containing 2)
- TMSB10 (thymosin beta 10)
- GAPDH (glyceraldehyde-3-phosphate dehydrogenase)
- FBN1 (fibrillin 1)
- LOX (lysyl oxidase)
- VIM (vimentin)
- MT2A (metallothionein 2A)
- HLA-B (major histocompatibility complex, class I, B)
- THBS2 (thrombospondin 2)
- HSPA5 (heat shock protein family A (Hsp70) member 5)
- S100A10 (S100 calcium binding protein A10)
- CD44 (CD44 molecule (IN blood group))
- MEIS2 (Meis homeobox 2)
- GLIS3 (GLIS family zinc finger 3)
- COL1A2 (collagen type I alpha 2 chain)
- IFITM3 (interferon induced transmembrane protein 3)
- B2M (beta-2-microglobulin)
- MX2 (MX dynamin like GTPase 2)
- NHS (NHS actin remodeling regulator)
- HLA-C (major histocompatibility complex, class I, C)
- IFITM1 (interferon induced transmembrane protein 1)
- RSAD2 (radical S-adenosyl methionine domain containing 2)
- COL3A1 (collagen type III alpha 1 chain)
- RIGI (RNA sensor RIG-I)
- LOC112694756 (uncharaterized LOC112694756)
- CAVIN1 (caveolae associated protein 1)
- IFIT3 (interferon induced protein with tetratricopeptide repeats 3)
- LMNA (lamin A/C)
- WWTR1 (WW domain containing transcription regulator 1)
- STAT1 (signal transducer and activator of transcription 1)
- PRSS23 (serine protease 23)
- IFI16 (interferon gamma inducible protein 16)
- PARP14 (poly(ADP-ribose) polymerase family member 14)
- NPR2 (natriuretic peptide receptor 2)
- COL5A2 (collagen type V alpha 2 chain)
- IFIH1 (interferon induced with helicase C domain 1)
- MARCKS (myristoylated alanine rich protein kinase C substrate)
- HLA-E (major histocompatibility complex, class I, E)
- DIRAS3 (DIRAS family GTPase 3)
- ACTG1 (actin gamma 1)
- TPT1 (tumor protein, translationally-controlled 1)
- RRBP1 (ribosome binding protein 1)
- DDX5 (DEAD-box helicase 5)
- PTMA (prothymosin alpha)
- RPL23 (ribosomal protein L23)
- HSPB1 (heat shock protein family B (small) member 1)
- SAMD9 (sterile alpha motif domain containing 9)
- FTH1 (ferritin heavy chain 1)
- EXT1 (exostosin glycosyltransferase 1)
- RPL35A (ribosomal protein L35a)
- ANXA2 (annexin A2)
- ARF1 (ARF GTPase 1)
- TUBB4B (tubulin beta 4B class IVb)
- AGPAT3 (1-acylglycerol-3-phosphate O-acyltransferase 3)
- S100A6 (S100 calcium binding protein A6)
- NFKBIZ (NFKB inhibitor zeta)
- CCL5 (C-C motif chemokine ligand 5)
- SP100 (SP100 nuclear body protein)
- EIF2AK2 (eukaryotic translation initiation factor 2 alpha kinase 2)
- CALM2 (calmodulin 2)
- ZNFX1 (zinc finger NFX1-type containing 1)
- TXNIP (thioredoxin interacting protein)
- NAP1L1 (nucleosome assembly protein 1 like 1)
- MT1X (metallothionein 1X)
- DKK1 (dickkopf Wnt signaling pathway inhibitor 1)
- RNF213 (ring finger protein 213)
- PXDN (peroxidasin)
- RPS24 (ribosomal protein S24)
- SAMD9L (sterile alpha motif domain containing 9 like)
- GNAS (GNAS complex locus)
- CKAP4 (cytoskeleton associated protein 4)
- ISG15 (ISG15 ubiquitin like modifier)
- CDK6 (cyclin dependent kinase 6)
- FTL (ferritin light chain)
- ZC3HAV1 (zinc finger CCCH-type containing, antiviral 1)
- IFI6 (interferon alpha inducible protein 6)
- RPS6 (ribosomal protein S6)
- SMC4 (structural maintenance of chromosomes 4)
- MYL12A (myosin light chain 12A)
- DPYSL3 (dihydropyrimidinase like 3)
- RPLP2 (ribosomal protein lateral stalk subunit P2)
- OSMR (oncostatin M receptor)
- GSE1 (Gse1 coiled-coil protein)
- RPL36 (ribosomal protein L36)
- H3-3B (H3.3 histone B)
- KIFAP3 (kinesin associated protein 3)
- RFTN1 (raftlin, lipid raft linker 1)
- HNRNPH1 (heterogeneous nuclear ribonucleoprotein H1)
- ADAR (adenosine deaminase RNA specific)
- RPL28 (ribosomal protein L28)
- VEGFC (vascular endothelial growth factor C)
- EIF4A1 (eukaryotic translation initiation factor 4A1)
- SUCNR1 (succinate receptor 1)
- ANKRD10 (ankyrin repeat domain 10)
- PLSCR1 (phospholipid scramblase 1)
- TUBB (tubulin beta class I)
- HMGB1 (high mobility group box 1)
- COL4A2 (collagen type IV alpha 2 chain)
- ZNF217 (zinc finger protein 217)
- PMP22 (peripheral myelin protein 22)
